A549 PD98059 1ΜM 24H
Homo sapiens, Enrichr library Sciplex Drug Perturbation Signatures 2025

Set type: genes differentially expressed after treatment with a drug or compound
Resource: https://jaspar.elixir.no/

Up-regulated or higher (500):
ABCC2, ABHD12, ABTB3, ACACA, ACTN1, ACTR2, ADGRV1, AFAP1, AGR2, AHCTF1, AK1, AKR1B10, AKR1C2, AKR1C3, ALDH1A1, ALDH3A1, ALG14, ALMS1, ANKIB1, ANKRD11, ANKRD12, ANKRD26, ANP32B, ANXA1, AP2B1,
AP4E1, APLP2, AQR, AREG, ARHGAP11B, ARHGAP21, ARHGAP32, ASAP1, ASAP2, ASPH, ASPM, ATAD2, ATE1, ATG7, ATL2, ATP2B1, ATP5MC1, ATXN2, BCAR3, BCKDHB, BCLAF1, BICD1, BLM, BMP4, BRCA1,
BRD4, BRD7, BSG, CACNA2D1, CALM2, CALR, CAMKMT, CAND1, CANX, CAPRIN1, CARMIL1, CCDC138, CCDC6, CCNJL, CCNYL1, CCT4, CD44, CDIN1, CDK6, CDR2, CENPF, CENPP, CFAP44, CHCHD2, CHCHD3,
CHD4, CHD8, CHLSN, CHORDC1, CHST11, CLASP1, CLASP2, CLEC16A, CLN6, CLPTM1, CLSPN, CLSTN1, CMIP, CNNM2, CNOT12, CNTLN, COL4A6, COPA, CPSF1, CRADD, CTSL, CYB5R3, DCAF7, DCLRE1C, DENND1A,
DENND4C, DHX8, DIAPH1, DIAPH3, DIP2A, DIP2C, DNAJC5, DNAJC9, DNM1, DNM2, DNMT1, DOCK1, DSTYK, DVL2, E2F3, ECHDC1, ECT2, EDN1, EFNA5, EIF2S3, EIF3H, EIF4B, ELK4, EMC10, ENO1,
ENSA, ENTREP3, EPB41L1, ERCC6L2, ERGIC1, EXO1, EXOC4, EXOC6B, FADS2, FAM168A, FAM174B, FAM193A, FAM219A, FANCA, FANCI, FAR1, FBXL18, FBXO17, FBXO28, FBXO46, FGD4, FGF13, FIGN, FLNA, FLNB,
FLOT2, FOXJ3, FOXK2, FOXRED2, FTL, FUBP1, G3BP1, GAREM1, GART, GCLC, GCLM, GGNBP2, GINS1, GIT2, GLG1, GNA11, GNPAT, GRK5, GTF3C4, H2AZ1, HADHA, HEATR1, HECW1, HIBADH, HMGCS1,
HNF1A, HNRNPR, HNRNPU, HORMAD1, HSP90B1, HSPA4, HSPA8, HSPB1, HSPBP1, HSPD1, HSPG2, IARS1, IGF2BP1, IGSF1, IGSF11, IKBKB, IL6ST, IMMP2L, INO80D, INTS10, IRF2BP2, ITGA6, JAK1, JMJD1C, KAT6A,
KCMF1, KCNQ5, KHSRP, KIDINS220, KIF14, KIF20B, KIF21A, KIF24, KIF4A, KLHDC4, KLHL5, KNTC1, KRT18, KRT19, KRT8, KRT81, KYNU, LAMA5, LAMC1, LDAH, LEPROTL1, LRIF1, LYN, LYPLA1, MACF1,
MAML2, MAML3, MAP2K4, MAP2K6, MAP3K12, MAP3K13, MAP3K20, MAP3K5, MAP4K4, MAP7, MARK3, MAVS, MCM8, MCU, MED13, MEIS2, METTL2A, MGME1, MGST1, MGST3, MICU1, MKI67, MLLT3, MMS22L, MOB1A,
MORC4, MPDU1, MRNIP, MRPL13, MRPS25, MRPS34, MRPS5, MSH2, MTA3, MTDH, MTHFD1, MTHFD2L, MTPN, MYBL2, MYO19, MZT2A, NAA15, NAA35, NASP, NCAPG2, NCKAP5, NCOA6, NCOR2, NDFIP1, NDUFAF6,
NFIB, NIPSNAP1, NOL10, NOP56, NOTCH3, NRBP1, NRIP1, NSD2, NTRK3, NUDT19, NUFIP1, NUFIP2, NUMB, NUP107, NUP160, NUP58, ORC4, PA2G4, PAIP2, PARD3, PARN, PDE10A, PDE4B, PDE4D, PEAK1,
PEG10, PEX14, PGGT1B, PHACTR2, PHF14, PHGDH, PI4KA, PICALM, PITPNA, PITPNC1, PLCE1, PLCH1, PLEC, PLEKHA8, PNN, PNPLA8, POFUT3, POLA1, PPIP5K1, PPP1R12A, PPP1R12B, PPP2R1A, PPP2R1B, PPP2R2A, PPP2R5E,
PRC1, PRELID2, PRICKLE2, PRIM2, PRRC2B, PRRC2C, PSMA7, PSMB2, PSMD8, PSME3IP1, PTK2B, PTMA, PTPRA, PTPRS, PUM2, PUM3, RAB10, RAB27B, RAB2A, RAD18, RAD21, RAD23B, RAD51B, RANGAP1, RARB,
RASSF3, RBL1, RBM15, RCN1, RCOR1, RERE, RFX3, RHOBTB1, RICTOR, RMND1, RNASE3, RNF217, ROCK2, RPL23, RPL37A, RPLP1, RPS10, RPS29, RPS3, RPTOR, RSRC2, SASH1, SCYL2, SEC11A, SECISBP2,
SELENOO, SEPTIN9, SERGEF, SERP1, SETD2, SFSWAP, SH3GLB1, SH3PXD2A, SHPRH, SHQ1, SINHCAF, SKA2, SLC12A2, SLC25A21, SLC25A25, SLC31A1, SLC38A10, SLC39A11, SLC71A2, SLC7A5, SLC9A1, SLCO3A1, SLX4IP, SMARCC1, SMC3,
SMCHD1, SMG5, SMIM44, SMYD3, SMYD4, SND1, SNRPA, SNX5, SOCS4, SOX9, SPAG7, SPIRE1, SPOPL, SRC, SRGAP2, SRPK1, SRSF7, SSH2, STK39, SUCLG1, SUCLG2, SUPT16H, SYMPK, SYNE2, TAC4,
TACC2, TAF15, TAF4, TAGLN2, TANGO6, TARS1, TASOR2, TBC1D1, TBC1D5, TCERG1, TERF1, TGFB1, TGFBR2, THADA, TIMD4, TK1, TKT, TMED9, TMEM184A, TMPO, TMUB2, TNFAIP8, TNKS2, TNPO3, TOP1,
TOP2A, TOPBP1, TPGS1, TPM3, TPX2, TRAPPC9, TRIP4, TTC21B, TTLL4, TUBA1B, U2SURP, UBA2, UBE2H, UBE2N, UBP1, UBQLN1, UBTF, UGGT1, UGGT2, UHRF1, UPF1, UQCRC1, UQCRH, USP33, USP48,
UTP4, VDAC2, VDAC3, VEZT, VPS13D, VTI1A, WDHD1, WDR59, WWOX, WWTR1, XIAP, XPO1, YARS1, YWHAQ, YY1AP1, ZFAND3, ZFC3H1, ZFYVE27, ZMIZ1, ZMYND8, ZNF146, ZNF496, ZNF500, ZNRF3, ZYG11B

Down-regulated or lower (499):
AAK1, AARS1, ABCC3, ABCC4, ABR, ACER3, ADAM17, ADGRG6, AFF4, AGAP1, AHCYL2, AHI1, AHNAK2, AKR1B1, AKR1C1, AKT3, ANAPC5, ANKFY1, ANKRD17, ANKRD27, ANKRD28, ANLN, ANXA2, ANXA4, ANXA7,
APP, APPBP2, ARF4, ARFGAP3, ARHGAP18, ARHGAP24, ARHGAP26, ARHGAP5, ARHGEF28, ARID4B, ARL8B, ATOSA, ATP1B1, ATP1B3, ATRN, ATXN3, AUTS2, BAIAP2L1, BCAS3, BICC1, BICRAL, BIRC6, BMPR2, BRCA2, C2CD5,
C5, CA12, CACNA1D, CAMK1D, CAMK2D, CAPN2, CCDC91, CD46, CDC42BPB, CDC73, CENPB, CEP104, CEP112, CFDP1, CFH, CLMN, CLNS1A, CLTC, CLU, CNDP2, CNKSR3, CNNM1, CNTN1, CNTNAP3B, COP1,
COX8A, CP, CPEB4, CPT1A, CRIM1, CRTAC1, CST1, CSTPP1, CTSB, CTSD, CUX1, CYB5B, CYP24A1, DAPK1, DCAF10, DCBLD1, DCBLD2, DCP1A, DCTN2, DDX56, DENND4A, DENND5B, DGKD, DHX36, DLG5,
DLGAP4, DNAAF9, DNAJB14, DOCK5, DPM1, DPY19L1, DST, DSTN, DUSP16, DUSP5, DYRK1A, ECD, EEIG2, EHBP1, EHMT1, ELL2, ELMO1, EMC7, EML4, ENAH, EPHX1, EPS8, ERBIN, ERC1, ERC2,
EYA4, FAM107B, FAM13B, FAM177A1, FAM222B, FARSB, FBXL17, FBXL20, FBXW8, FCGBP, FCHSD2, FER, FEZ2, FGA, FGB, FGG, FGL1, FHIT, FKTN, FN1, FNBP4, FNDC3B, FOCAD, FOXN3, FRMD3,
FTH1, FUBP3, GABPB1, GALNT1, GALNT11, GALNT15, GAPDH, GARRE1, GDI2, GFPT1, GLS2, GOLGA4, GOLGB1, GOLPH3L, GPCPD1, GPD2, GRAMD1B, GRIPAP1, GTF2IRD1, HCFC1, HDAC4, HDGF, HDLBP, HIF1A, HIP1,
HM13, HMG20A, HNRNPA3, HOMER2, HP1BP3, HS2ST1, HSP90AA1, IGFBP3, IGFBP4, IPO7, ITGAV, ITGB1, ITGB4, ITGB5, ITM2B, KCNT2, KDELR2, KDM2A, KDM3B, KIAA0232, KIAA0319L, KIAA1549, KIRREL3, KLHL8, KMT5B,
KPNA4, KRCC1, KTN1, LAMB1, LAPTM4B, LCMT1, LDLR, LIMCH1, LIPH, LMAN1, LPGAT1, LPP, LRBA, LRMDA, LRP10, LRP6, LRPPRC, LTBP1, LUC7L, MACROD2, MAGT1, MAP2K5, MAP3K14, MAP4K5, MAPKBP1,
MARCHF5, MDM2, MDN1, MED13L, MED29, MEF2A, MEGF9, METTL16, MIA3, MINDY2, MISP, MKLN1, MLPH, MON2, MRTFA, MSRA, MTHFD1L, MTUS1, MUC5AC, MUC5B, MUSK, MYADM, MYCBP2, N4BP2L2, NAA25,
NBEA, NBEAL1, NCOA7, NEDD9, NEMF, NFAT5, NFE2L2, NHS, NLK, NOP53, NPAS2, NPRL3, NQO1, NR2C1, NR3C1, NRDC, NRG1, NRP1, NSRP1, NTN4, NUP98, OPHN1, P3H2, P3H4, P4HB,
PABPC1, PACS1, PALLD, PAN3, PAPOLA, PAPPA, PAQR5, PARP4, PATJ, PBX1, PCDH9, PCDHB16, PCED1B, PCMTD1, PCNX1, PDE8A, PDIA4, PDZD8, PGM2L1, PHF21A, PHF3, PHKB, PHLDB2, PIAS1, PIKFYVE,
PIN4, PIP5K1A, PKP4, PLA2G4A, PLCB1, PLD3, PNKP, PON2, POTEF, PPIB, PPM1H, PRKCE, PRNP, PRPSAP2, PRSS23, PSMD11, PSMD5, PTGR1, PTP4A1, PTPRF, PTPRJ, PTPRM, PTTG1IP, QRICH1, R3HDM2,
RAB11FIP3, RAB6A, RABGAP1, RAI14, RAP1GAP2, RAPH1, RARRES1, RASAL2, RBM39, RBM47, RBM5, RBM6, RBPMS, RHOT1, RHPN2, RLF, RNF145, RNF213, ROBO1, RORA, RPL13A, RPL15, RPL28, RPL32, RPL6,
RPN1, RPS11, RPS19, RPS20, RPS8, RRAS2, RSL1D1, S100A10, SAMD4A, SAMD5, SCAF11, SCFD1, SCMH1, SCN9A, SDCCAG8, SEC24A, SEMA3A, SEMA3C, SENP6, SERF2, SERPINE1, SETD5, SEZ6L2, SFTPA2, SH3D19,
SH3RF1, SHANK2, SHCBP1, SHLD1, SKIL, SKP1, SLC22A3, SLC23A1, SLC2A13, SLC35D2, SLC35F3, SLC39A6, SLC41A2, SLC7A11, SMAD2, SMAD3, SMARCA1, SMC6, SMIM14, SNRNP70, SNRPD2, SNTB2, SPACA6, SPG11, SPTBN1,
SQSTM1, SRFBP1, SRSF4, STAT3, STIM1, STRN3, SUMF1, SYNE1, SYNGAP1, SYNJ2, SYNRG, TANC2, TANK, TAOK3, TAPBP, TBC1D8, TBL1X, TBL1XR1, TCF12, TCF25, TCF7L2, TENT2, TESC, TFPI, TFPI2,
TFRC, TGFBI, THRAP3, THSD4, THSD7A, TIAL1, TM4SF1, TM9SF2, TMEM123, TMEM135, TMEM156, TMEM161B, TMEM165, TMEM41B, TMEM87A, TMF1, TMSB10, TMTC2, TNFRSF10B, TNS3, TPM4, TPR, TRAM1, TRIM33, TRIO,
TRIP12, TRIR, TRPC4AP, TRPM7, TSC22D1, TSG101, TSKU, TTC3, TTC39B, TUT4, UACA, UBAP2, UBE2D3, UBE3C, UBL4A, UCHL1, UGDH, ULK2, USP4, USP7, UTRN, VIM, VPS13B, VPS13C, VPS53,
VPS54, VSIG10, WWC2, XPO5, XPOT, YAP1, YBX3, YIPF4, YLPM1, YWHAG, ZBTB20, ZBTB4, ZCCHC7, ZFP36L2, ZFYVE16, ZFYVE9, ZKSCAN1, ZMYM2, ZNF207, ZNF280D, ZNF331, ZNF33A, ZNF609, ZNF644
